Gene list: filanesib
Species: Homo sapiens
Database: Harmonizome dataset LINCS L1000 CMAP Chemical Perturbation Consensus Signatures
Set type: small molecule perturbation
Association: gene-small molecule associations by differential expression of gene following small molecule perturbation
Measurement: gene expression by L1000 assay

Increased expression (44):
- AURKA (aurora kinase A)
- H2BC12 (H2B clustered histone 12)
- KIF20A (kinesin family member 20A)
- H2BC9 (H2B clustered histone 9)
- PLK1 (polo like kinase 1)
- OSBPL3 (oxysterol binding protein like 3)
- CEP83 (centrosomal protein 83)
- MYO5A (myosin VA)
- DYNLL1 (dynein light chain LC8-type 1)
- CXCL3 (C-X-C motif chemokine ligand 3)
- PODXL (podocalyxin like)
- AARSD1 (alanyl-tRNA synthetase domain containing 1)
- SH2B3 (SH2B adaptor protein 3)
- LRRC36 (leucine rich repeat containing 36)
- SLC39A8 (solute carrier family 39 member 8)
- ELOA (elongin A)
- TRIM14 (tripartite motif containing 14)
- GPRC5D (G protein-coupled receptor class C group 5 member D)
- CERS6 (ceramide synthase 6)
- FASTKD1 (FASTK mitochondrial RNA regulator 1)
- KIF23 (kinesin family member 23)
- PCGF3 (polycomb group ring finger 3)
- SCTR (secretin receptor)
- LRRC59 (leucine rich repeat containing 59)
- CHD2 (chromodomain helicase DNA binding protein 2)
- INSL6 (insulin like 6)
- RBMXL2 (RBMX like 2)
- EPYC (epiphycan)
- PLA2G1B (phospholipase A2 group IB)
- AKAP3 (A-kinase anchoring protein 3)
- EDF1 (endothelial differentiation related factor 1)
- UBQLN3 (ubiquilin 3)
- PCSK1 (proprotein convertase subtilisin/kexin type 1)
- ADAM29 (ADAM metallopeptidase domain 29)
- CD8B (CD8 subunit beta)
- PHB1 (prohibitin 1)
- TMEM204 (transmembrane protein 204)
- CCDC85C (coiled-coil domain containing 85C)
- CXCL2 (C-X-C motif chemokine ligand 2)
- CARTPT (CART prepropeptide)
- PCF11 (PCF11 cleavage and polyadenylation factor subunit)
- MC5R (melanocortin 5 receptor)
- LARS2 (leucyl-tRNA synthetase 2, mitochondrial)
- ENTR1 (endosome associated trafficking regulator 1)

Decreased expression (59):
UBE2C, CDK1, TOP2A, ATP1B1, TOMM70, UBE2A, RPS4Y1, ALDOC, MCM6, TPT1, RRM2, RAB5IF, NUSAP1, HILPDA, RDH5, ZWINT, TYMS, CCNE2, GNPDA1, RALGAPB, HSPA1A, PLCXD1, MAP3K1, NISCH, MAPK1,
RRM1, WEE1, TNFSF13B, P4HA2, KIF11, TOPBP1, ARHGEF9, ERGIC3, SCAND1, PREPL, MPPE1, SVIL, HMGA2, IGF2BP2, ATP6V1E1, DCLRE1C, ITCH, TFAP2B, MTHFR, VPS72, TOP1, MELK, UCP2, CLIP3, MIR9-1HG,
PMM1, FAM131B, ATP6V1A, CRTC1, FOXG1, CBFA2T2, IRF9, PCLAF, ATAT1
